BRD-K30231186
Homo sapiens, Harmonizome dataset LINCS L1000 CMAP Chemical Perturbation Consensus Signatures

Set type: small molecule perturbation
Association: gene-small molecule associations by differential expression of gene following small molecule perturbation
Measurement: gene expression by L1000 assay

Increased expression (25):
RAB31, SOX4, PYGL, CBR3, BAMBI, AURKB, CDKN2A, KIF20A, PTK7, NMU, STMN1, AKAP12, MEF2C, CHP1, ATP1B1, NEIL3, HES1, CDC42, KIF11, RHOA, SVIL, HSD17B11, PKIG, VPS28, MYO10

Decreased expression (22):
GAPDH, C1orf50, CETN2, DKC1, CARS2, PPIF, GSTM4, NSDHL, LSS, ATR, NME1, DPH2, EBNA1BP2, TMEM231, RRP9, NCDN, UTP20, PEX11B, FAM174C, RNF43, ZNF324, POMGNT1
